Organism: Homo sapiens
Source: Enrichr library LINCS L1000 Chem Pert Consensus Sigs
Set type: genes differentially expressed after treatment with a drug or compound
Resource: https://maayanlab.cloud/sigcom-lincs/#/Download

Up-regulated or higher (247):
ABCG2, ABHD10, ACD, ADAMTS5, ADCY1, ADIRF, ADM, AKR1B1, ALDH1A1, ALDH9A1, ALG8, ANOS1, ANPEP, ANXA1, ANXA10, ARG2, ARHGDIB, ARHGEF3, ASAP1, ASS1, ATAD2, ATP6V1D, BBOX1, BGN, BHLHE41,
BID, BLNK, CA12, CA2, CASP2, CAV1, CAV2, CCDC86, CCK, CCL18, CCNB1, CDC20, CDC42SE1, CEMIP, CERS2, CFD, CHAC1, CHEK1, CHI3L1, CHI3L2, CHORDC1, CHP1, CHPT1, CLNS1A, CPA3,
CRK, CRKL, CRYAB, CRYBG1, CS, CSRP2, CSTA, CTSZ, CXCL1, CXCL5, CXCL8, DHRS3, DHRS9, DKK1, DLX2, DNAJB1, DNAJC6, DSG3, DUOX2, ECHDC1, EDNRB, EFEMP1, EFHD1, EFHD2, EIF2S3,
ENG, ENOPH1, ENPP2, ESM1, FA2H, FABP5, FABP7, FBP1, FBXO21, FERMT1, FEZ1, FGD6, FGFR3, FLT1, FOXC1, FPGS, FXYD2, GABRP, GALNT6, GAP43, GFAP, GJA1, GLRX, GLTP, GOLT1B,
GPRC5A, GRAMD2B, GRB14, GSTA1, HACD2, HACD3, HAT1, HEBP2, HYOU1, ID3, INSR, IPO13, IRS1, ITGA6, JAG1, KAZN, KCNJ16, KCTD14, KLHL21, KLK6, KRT14, KRT16, KRT17, KRT19, KRT7,
KYNU, LRP2, LTF, MAN1C1, MDFIC, METAP2, MGAM, MGP, MKKS, MMP12, MRPL9, MSMB, MT1X, MTERF3, MYBL1, MYO1B, MYO5C, MZT2A, NAE1, NDRG2, NDUFAF4, NEFH, NETO2, NKX3-1, NMB,
NOP56, NRN1, NUDT4, OLFM4, OXA1L, P3H2, PAK1, PCCB, PCNA, PDE4A, PDK4, PEA15, PHLDA1, PI3, PIN1, PLAAT3, PLAAT4, PLBD1, PLCG2, PLEK2, PLK1, PLPP3, PMP22, PPP1R16B, PRKAR2B,
PRNP, PTK2, PTPN4, PTS, PWP1, QDPR, RARRES1, RBBP8, RBM34, REG1A, RFNG, RGCC, RGS2, RGS5, RIN2, RND3, RPRD1A, RTCA, S100A8, S100P, SAV1, SC5D, SERPINA3, SERPINB5, SF3A2,
SGK1, SH3BP4, SIRPA, SKP2, SLC2A1, SLC31A2, SLC35D1, SLC35G2, SLC47A1, SLC6A14, SLC7A11, SMC1A, SNRPB, SORD, SPR, SRPRA, STC1, STC2, STEAP1, STS, SULT1C2, TBC1D1, TBC1D31, TBC1D4, TCN1,
TF, TFRC, TGFBR2, THAP12, TIPARP, TLR4, TMPO, TMSB15A, TNFAIP3, TOR4A, TRIM29, TSR1, UBE2G1, UBE2J1, UGT8, UST, VDR, VNN1, VSNL1, YES1, YWHAE, ZHX2

Down-regulated or lower (242):
ABCB1, ABCC4, ACKR3, ACSM3, ADRA2A, AGTR1, ALCAM, AMACR, ANKRD28, ANXA6, ARG1, ARL6IP5, ARPC1B, ATP2B1, ATRAID, B4GALT5, BCAM, BCHE, BPHL, C1QTNF3, C1R, C4BPA, CALCA, CCL21, CCNB2,
CD55, CD69, CEACAM5, CEP57, CGA, CHL1, CLDN3, CLGN, CLIC1, CLINT1, CLU, COL11A1, COLEC12, COMP, CORO1A, CRIP2, CRISP3, CTSA, CTSK, CYCS, CYFIP2, DAAM1, DAPK1, DCN, DDX3Y,
DES, DGLUCY, DHRS2, DLK1, DNAJC12, DUSP5, E2F2, EGR3, EIF1AY, EIF5, ELF3, ELOB, ENO3, ENPP1, ENTPD4, EPHB2, EPYC, ETS2, F12, FBXL12, FGFR1, FMO5, FRY, FZD10, GALNT10,
GCH1, GFOD1, GLS, GNAL, GPM6B, GRAMD1C, GUCY1A1, HELLS, HEXB, HMG20B, HMGCR, HMGCS1, HMGCS2, HPGD, HSPA2, IFI27, IFITM1, IFNAR2, IFT27, IKZF1, IL1RAP, ILK, IMPDH2, INHBA, KANK2,
KCNS3, KDELR3, KDM5D, KIFAP3, KLC1, KLF10, KLHL41, LAMC1, LAMP2, LAPTM4B, LRRC15, LRRC31, LSM5, LSP1, LYPD1, LYST, MATN2, MB, MCF2L, MCTP1, MEIS1, MFAP4, MGLL, MIPEP, MLANA,
MLF1, MN1, MSRB2, MYBPC2, NAV2, NBL1, NDE1, NOTCH2NLA, NPIPB3, NTHL1, OSBPL8, OXTR, P4HTM, PACSIN2, PAEP, PCM1, PCP4, PCSK1N, PDE10A, PDGFRL, PDLIM3, PDLIM5, PELI1, PFKL, PFKM,
PHTF2, PID1, PIK3R1, PLAGL1, PLEKHA4, PMEL, PNMA1, POGLUT2, PPP1R13B, PRDX4, PRKAR1A, PRODH, PRR7, PRUNE2, PSMD2, PTP4A3, PTPN13, PTPRD, QPRT, RABAC1, RAI2, RALA, RAP1GAP, RBPMS, RDH14,
REEP1, RGS17, RHOC, RIPK4, RIPOR2, RPS4Y1, RPS5, RUBCNL, SAMSN1, SCG2, SCG5, SCGB2A2, SCN3A, SCYL3, SEMA5A, SEPHS2, SFRP4, SIRT3, SLC26A2, SNX17, SPAG16, SPON1, SRD5A1, SRPX, ST3GAL5,
ST6GALNAC2, STK10, STXBP2, SUCO, TAC1, TARP, TCTN1, TENM3, TENT5A, TFF3, TFPI, TFPI2, TGFBI, THBS3, THBS4, TIMP3, TLE1, TLK2, TM7SF2, TMOD1, TNIK, TNNC1, TNNT1, TPST1, TRIO,
TSC22D1, TSPAN12, TSPAN3, TUBB2B, TXNIP, TYR, TYRP1, U2AF1, USP13, USP9Y, VAT1, VCAM1, VPS13C, VPS41, VTN, ZNF586, ZNF587

Gene list: Ethylestrenol
